Gene list: AE-91-BF25_0.01uM
Species: Homo sapiens
Database: Harmonizome dataset NIBR DRUG-seq U2OS MoA Box Gene Expression Profiles
Description: Dose=0.01uM, Imetit, HRH3 agonist targeting HRH3 (Novartis, 3692)
Link: https://pubchem.ncbi.nlm.nih.gov/compound/3692
Set type: drug perturbation
Association: gene-drug perturbation associations by differential expression of gene following drug perturbation
Measurement: gene expression by RNA-seq

Increased expression (48):
LGALS1, UXT, RPL35, RPL30, NBEAL1, UBC, RPL28, C12orf57, MRPL41, RPL12, FAU, RPS5, TIMM8B, TMEM258, EIF3K, NDUFA11, RPL18A, RPS3, NNMT, RPS14, RPS19, NDUFB7, NDUFB11, SSR4, NDUFB8,
NENF, RPL11, KRT18, MZT2B, RPL5, RPL8, ATP5F1A, LSM7, ATF4, NME1-NME2, RPS18, RPS9, RPL18, BLOC1S1, PSMB3, GADD45GIP1, NDUFS6, PSMB6, COX4I1, RPL13A, CDC20, GPX1, PPDPF

Decreased expression (1):
- LAMA1 (laminin subunit alpha 1)
